# CPI-1189

Organism: Homo sapiens
Source: Enrichr library LINCS L1000 Chem Pert Consensus Sigs
Set type: genes differentially expressed after treatment with a drug or compound
Resource: https://maayanlab.cloud/sigcom-lincs/#/Download

Up-regulated or higher (249):
LYRM4, FKBP1B, FOXG1, MS4A1, TEX10, IMPA2, ENC1, NCK1, TPGS2, DYNLT3, HBB, SNRPB2, NDUFB11, IGF2BP3, PTPRN2, SCGB2A1, MCAM, TXNL1, MANSC1, PLSCR3, VLDLR, GASK1B, FCER1A, GAL, PSMD11,
OPHN1, PLIN2, MBP, CYB5A, BIRC5, NDUFA8, CRIP1, RAPGEF5, PECR, TXN, FABP7, CD58, PNO1, SH3BGR, PUDP, EPCAM, MAP7, CILP, MRPL13, STK38L, COPS4, MLF1, RHOB, PSMA6, DLGAP5,
GTPBP8, DKK1, SNCA, PACSIN3, ACTC1, COMMD8, SAP30, HSPA14, CX3CR1, GATM, WFDC1, IER3IP1, RGS3, SEC61G, BLNK, NFE2L3, HBD, PPP2R3C, ACAA2, GNA14, HSPA2, ALOX5AP, COXFA4, GPN1, LY86,
CLU, CRK, DHDDS, HAL, RBM3, MCTP1, PRPF4, MRPS18A, DMD, ERP44, NME4, MAD2L1, AQP4, KCNJ16, NEBL, GPR37, CRABP1, PSMB3, MYBPC1, TESC, POPDC3, HSPB1, MYL6B, DCK, NANS,
GUCY1B1, TSPAN1, ATP6V1G1, AK4, GINS2, RNASE1, POLR2I, GLTP, SF3A2, TXNDC9, METTL18, LAMP5, PROM1, ESRP1, PAPSS2, CD96, NFATC3, PSMA2, TBC1D1, LAT2, EIF2S1, ITGB1BP1, TBCA, RGS10, LGALS1,
CRYZ, CSTA, EGLN3, TAGLN2, ITGAE, LEFTY1, COXFA4L2, LYN, TXNL4A, CARMIL1, ACKR3, HEY1, RAB32, CCNB1, GCNT1, MRPL42, LYZ, HOMER2, STK17A, TPD52, FAM162A, PPA1, CALML5, SORBS3, P4HA1,
ANXA1, LYPLA1, LSM1, GUCY1A1, POLE2, SCD5, SPINK2, LDB3, PIR, PDLIM3, LSM3, EIF4E, METRN, PLPP3, S100P, SORBS2, PPID, PLAC8, SLC15A2, ANO3, DIO2, CLDN10, EIF5A, MNAT1, ID2,
DRG1, UGP2, SERPINB9, TSPAN12, PLK1, CDKN3, ORC1, ATP6V1D, PGF, TF, PRIM1, ARPP21, FKBP14, DHRS3, CP, EMX2, PLPBP, CHST7, CREB3L1, PTGIS, IL15, PRDX4, PRKACB, ADM, IL13RA2,
HOPX, PGAM1, AKR1C3, RRAS, SDC2, ANXA5, PLPP2, NME1, PSMD14, RGS5, TOB1, CD302, RIDA, GABRP, CRYAB, CHEK1, AP1S2, SRC, KBTBD11, CSF2RB, SEC61B, CHMP6, CORO2A, NDUFA3, PCNA,
VASP, PRPS2, GTF2H5, CCL19, CEACAM5, PHLDA1, CKS2, GPRC5A, CNR1, PPDPF, UPK1B, EIF4E2, TMEM126B, TMSB15A, CENPX, POLE3, IKZF1, YWHAE, SLIRP, TLR4, GSTO1, NIP7, SSBP2, NME5

Down-regulated or lower (241):
DHRS2, MAGEA6, PER3, NELL2, SUCO, ZNF331, CAPN3, IRF9, MAGED2, COL7A1, FN1, JCHAIN, ZNF266, TGM2, BTG2, NINL, HERC2, HERC6, NDUFV1, STAT1, CCL8, DLG5, SUSD6, RPS4Y1, ALDH1A2,
GAPDH, CXCL11, NEO1, SUN1, ATM, TSPYL2, SCML1, PGGHG, SRGN, AMDHD2, IFI27, NBL1, XPC, POU2AF1, DNM1, ST18, MAGEA3, SPG7, CCNL1, RPL10, GBP1, CHD4, VPS13B, ABHD2, ZCCHC14,
TMEM41B, MAPKBP1, ALOX5, ST6GALNAC2, HMG20B, SLC47A1, DENND4B, WDR19, PARP12, SRRM2, STX16, OS9, NR4A2, CDK11A, CFB, HLA-C, ADAR, TFPI2, CYP3A5, RGCC, FAM193B, IFI44L, TUT4, CD164, PRP4K,
ZDHHC11, DGCR2, PLAAT4, HLA-F, SLC35E2B, PDZK1IP1, TACSTD2, SPG11, PAN2, CLDN1, OGT, YBX3, ASNS, C1R, VPS13C, TAPBP, PGD, WNK1, KRT14, GABBR1, IRF1, CD55, NPIPA1, SPSB3, TPP1,
UPF3A, MICAL1, RSRP1, C1S, PILRB, CBLB, GOLGA8A, LEF1, ITPR3, EMP2, TSC2, MX1, CXCL13, DGAT1, GSDMB, PLAT, SREK1, MAPKAPK2, TTC3, CDIPT, DSP, GREB1, FBXO21, DGLUCY, SIK1,
TIMP3, LAMB3, HLA-B, PSMB9, UBA7, CADM1, HERC1, LGR4, CLEC11A, AP3D1, FCHSD2, LTBP3, PLEKHM1, KLHL21, NUMA1, CES2, HEXA, METTL17, RBM5, ABHD6, BMI1, AP1G2, TYK2, KMT2A, FBLN1,
PPOX, CCNL2, GOLGB1, WT1, SLPI, MAF, IGFBP5, GPATCH8, CDK5RAP3, PLAU, TFF1, IRS1, NBPF10, SLIT2, COL4A5, ASS1, BEX4, AKAP9, HNRNPH3, AQP3, ABCA5, PNN, FNBP4, PNISR, PRAME,
ARGLU1, PANK3, ECHDC2, ANPEP, LUC7L3, CSAD, ZC3H11A, MST1, PCMTD2, ESYT1, ALG13, CTSA, IRS2, ATG2A, RUNX1, PIEZO1, CHD9, PER1, SON, MAN2C1, WDR6, POSTN, SCUBE2, GBP2, NISCH,
BTN3A3, ZSWIM8, SS18L1, NAGK, USP47, NKTR, ACADVL, TM7SF2, PDCD4, MVP, CDC25B, TAP1, PRKCA, GAS6, NSUN5, TGFBR2, GNA11, TPR, HIPK1, TBX3, OGA, G0S2, BST2, PFKM, CREB3L2,
TTLL3, ABCC3, NRP1, CAMK2N1, SEMA3C, TIPARP, CNPPD1, MMP12, KLC1, HECA, SLC7A8, SIRT3, UAP1, TMEM164, ADAMTS1, GZMA
